Organism: Homo sapiens
Source: Enrichr library LINCS L1000 Chem Pert
Set type: genes differentially expressed after treatment with a drug or compound
Resource: https://clue.io/

Up-regulated or higher (32):
TRIM13, FBXL12, HBB, CCL25, EI24, ADH5, CBLL1, DYNC2LI1, ANGPT2, COA1, DTL, CASKIN2, ADCY2, SMNDC1, GDI2, ARID5A, GRID2, CROCC, JUN, ARHGAP33, NOC2L, NPHP4, COL8A2, C2CD5, AMDHD2,
LINC03124, CDH3, PTK2B, DCAF10, RPAP1, HEMK1, ASRGL1

Down-regulated or lower (28):
CBX8, EGFR, PPP1R12B, ARMH3, MCOLN1, SEC61A2, MELK, EML3, HOXB8, ZNF862, AGPAT4, CMPK1, CDC42, DLGAP1, ZNF821, EED, ANO10, DRAM1, ATP2B2, HADHA, SNTB2, ZNHIT3, KLHL21, HSPH1, CPNE3,
PLXND1, ZNF83, ZNF232

Gene set: CPC006 MCF7 6H-dg-041-40.0
